Perturbed factor: BACH1 (DataSet_01_58)
Species: Homo sapiens
Database: KnockTF
Method: differential expression after knockdown or knockout of a transcription factor or cofactor; direction is not given

Most changed genes, in the source's order (500):
BACH1 ZNF211 HINT3 CRMP1 DHRS2 TPRG1L HMOX1 KCNN1 ANXA3 APOBEC3F LYPD1 SNRNP200 PEX11G VAMP3 CFAP418 RPS11 DNLZ ADCY6 TMEM175 SDF2L1 CHGA SPRR2B MKX TCEANC SYPL2
GARIN4 MRAP2 MIDN CLPS KCNQ4 UFSP1 CTXN1 CDX2 PRSS22 CLSTN3 CENPT ARHGEF1 KCNS1 SETD1A ASAP3 MTMR2 HOXA6 SULT4A1 SGTA GPR137B EFNB1 RIMS4 RABGEF1 ACP4 SAMD1
SLC6A18 FLNC PALM3 GPATCH3 SPNS2 SEMA3G MOCS3 IRF9 MUL1 MPPED2 FHDC1 FBLL1 MGC16142 S100A7A GABRR2 PRELID3A DSCC1 AP3B2 LDB1 MEX3B TBKBP1 ACSF2 UNC119 ENPP7 MYOC
SYNM TLN1 ARHGEF17 TBC1D13 CRTC2 CNTLN B4GALT2 MED9 DOCK3 GNG4 CBFB RALGPS1 DOK3 FAT4 CRB3 HPS6 HPN GMCL1 TOX2 PCBP4 SIRAL2 PRDM12 TCF4 SYNC PPM1M
QTGAL LHPP DNAJB2 OCEL1 EOMES SLC45A3 FIZ1 ANKRD37 MAN2C1 SLC2A3 HAPLN3 SAMD11 PIK3C2B BFSP1 SDC1 SMO ZNF565 IGSF8 ZNF382 H3-3A PPP2R5B C14orf132 KCNF1 IRX5 CDKN2B
GABBR1 STARD3 TMEM54 ARHGEF10L ARRDC2 LINC03040 SNAPC2 GBA2 CLSPN EFNA3 GPC2 HOXC13 PDGFRL NOTUM SFT2D2 NOL4 CXCL16 GSTM5 PYY2 C2CD4C GLIS2 ERMAP RPLP2 NUDT18 SYNGR3
SLC48A1 IHH MFGE8 TAPT1 OR1F1 CNTNAP1 APOLD1 FAR1 TMEM150A AXIN1 FCHO2 MISO1 PCDH17 PIM1 DRC4 GPRC5B EPAS1 SPATC1 ENPP1 NHSL3 ZNF408 NRSN2 CCDC157 NOMO3 BTBD19
LOC646762 ANKFY1 KDELR3 POU5F1B TOP3B PPP1R3B ZNF124 DSG2 THAP2 DLL4 SCAMP4 SPRR1A MFSD6 LOC100190986 SPACA9 SLC16A4 SH2D3A CHN2 LIN9 WFDC12 SNHG4 RIMS3 TAF8 SMTN LIAS
H3C6 ZNF615 ATXN1L RPL32P3 TXNDC16 MARK2 UPP1 KRT8 SLC20A2 SMPD2 LOC155060 NEIL2 NUPR1 PCYT2 NEMP2 SSH3 HES7 BCL6 ANKRD36B AIRE POLN ABAT PLEK2 ZIC3 SPRYD3
NECAP2 TRIM14 MBLAC1 RPUSD1 EPHA6 PABIR3 ZFYVE27 DNAJC28 SLC13A4 TMEM187 SOX8 TSPAN15 MIR10A HCN2 AMN1 LHX2 MAPKBP1 RAPGEF5 KLF16 MYL4 PHETA1 CXCR1 VPS37B GNB3 SPTBN2
TAMALIN VDR SELENBP1 TTLL1 STX1A AIF1L LRRC45 TMT1B HUNK WDR31 ADSS1 HEYL CPLX1 SPATA24 FAT3 DHRS7B RAPGEF4 OLIG1 VASN PDIA4 NPTX1 AGRN NINJ1 SMYD4 RBBP5
P4HA1 C6orf136 ZNF423 TAF1C ZNF34 CTSG KPNA5 PDE4D NSF P2RX4 CRACD SECISBP2 NINL PPP1R13B ALDOC BTBD3 MPND SH3BGR SNPH OGDH SLC44A2 PPARG OTOP2 H2AC17 WIPI1
BCL2L2 SMAD7 CPEB3 CYB561 CALML6 DHRS3 SLC38A12 LENG9 LINC02878 CYP4F12 ZNF134 ERO1B BRD2 RNF149 COL27A1 LEAP2 DLG1 LRRC23 PABPN1 ZBTB6 TBXT DERL3 GNAO1 KDM5B NKD2
PLEKHB1 COBL EGFR LGI3 POLR2A OXER1 GNG11 POLD4 IL27RA RAPGEF1 SLC17A9 RPL36A DND1 HIPK1 FGF6 SLC25A36 LOC100505478 PITX1 SMYD1 ZNF516 CYP2D6 DNAH6 SIM2 NAA25 ADAM11
PON2 TMEM53 ROR1 GTF2I GREB1L PHLPP2 SNX21 EMP3 SOCS2 MTR RPS6KL1 CES3 NR1D2 FZR1 PAFAH2 ABCC8 WDFY3 PLEKHO1 EDIL3 ZNF608 RPS6KA3 SGSM1 LOXL1 NUDT17 ARPC1A
LRRC56 ITPRIP RRAGB CDKL2 DTX4 TRIM56 IGF2R CALU TNK1 PLA2G12B PRRX2 PRKAR1B DUSP2 FOLR2 TRAM2 SNTA1 CDK6 GPC3 LHX6 CFAP20DC TTC39A PPP1R13L CDC42BPB LST1 PPP1R14A
LOC730101 GPR176 SLC2A4RG MOSPD2 DENND2B ZBTB47 CUL9 MCOLN3 FBXW9 CD9 DIPK1A AGTRAP MRAS PTPRU HSF1 C17orf58 ELF1 KANK3 EVX1 SPRED1 GINS4 NSUN6 PFKFB4 NPPA PPP3CA-DT
HERC1 CELSR1 CFHR2 VEGFB ARSB FAM107B RSKR PNMA2 CARMIL3 ATXN1 NAB2 MACROD1 NEU4 MGC45800 BMP8B RAB9B PUS10 CLTRN SEMA7A HSPB8 HSP90B1 OTUD3 PRELID2 SMPDL3A ST3GAL5
SMAD5 DPY19L1 SGK1 BCL11A HMHB1 SQOR PRICKLE3 PBXIP1 PIP4P2 NT5DC3 LRRC20 PADI1 RAB11FIP2 CDH15 SLC16A2 SDK1 PPP1R1A SHC2 CRY2 PCDH1 H2BC6 MYBL1 ABCD1 IRS1 MICAL2
BMAL1 DEPP1 SIM1 ZNF526 UHMK1 BOLA2 NIPA1 EYA2 NRCAM CD70 POFUT4 PIGM CACNB3 SLC67A1 TNRC6B IFT122 KLF2 EMX2OS BACH2 CALM1 ELAC1 RNASEL ZNF500 RAB4B NCAM1
